LJP005 BT20 3H-PD-184352-1.11
Homo sapiens, Enrichr library LINCS L1000 Chem Pert

Set type: genes differentially expressed after treatment with a drug or compound
Resource: https://clue.io/

Up-regulated or higher (14):
VTCN1 GREM1 CRABP2 POSTN COL1A2 COL3A1 COL6A3 IFITM1 CXCL14 CYP4B1 SPARC IPO13 KRT6B IGFBP5

Down-regulated or lower (40):
MET EGR1 ALDH3A2 TSPAN13 TXNIP TRIB2 CHRDL1 IER3 CDC42EP3 FABP4 DUSP10 GALNT7 IRS1 SPRY2 PDLIM5 CPNE3 CCN1 DCPS VCAN E2F2 LXN ITPR1 SLPI SORBS2 PHLDA2
FOSL1 TM4SF1 BCL2A1 DUSP5 HBEGF MAFF MYC ACTN1 AP1S2 RHOB PROM1 SERPINB1 SOX9 EFEMP1 EPHA2
